CPC007 A549 6H-ncgc00012588-02-10.0
Homo sapiens, Enrichr library LINCS L1000 Chem Pert

Set type: genes differentially expressed after treatment with a drug or compound
Resource: https://clue.io/

Up-regulated or higher (24):
ABI2, ADH5, ALDH9A1, AP1M2, APOOL, ASRGL1, CBLB, CETN3, CLEC1B, CTBP2, CYP1A1, CYP2A7P1, DECR2, DNASE1L1, DYNLT3, EXO5, GPD2, H2BC8, IGHM, L1CAM, NMT1, NTRK2, PGM1, PRLH

Down-regulated or lower (29):
- ADCYAP1 (adenylate cyclase activating polypeptide 1)
- ADRA1A (adrenoceptor alpha 1A)
- AGO2 (argonaute RISC catalytic component 2)
- AQP8 (aquaporin 8)
- ARID1A (AT-rich interaction domain 1A)
- ART3 (ADP-ribosyltransferase 3 (inactive))
- BTF3P11 (basic transcription factor 3 pseudogene 11)
- CCND3 (cyclin D3)
- CD79B (CD79b molecule)
- CDC16 (cell division cycle 16)
- CELSR3 (cadherin EGF LAG seven-pass G-type receptor 3)
- CEP135 (centrosomal protein 135)
- CH25H (cholesterol 25-hydroxylase)
- CLDN18 (claudin 18)
- DNAJC9 (DnaJ heat shock protein family (Hsp40) member C9)
- ERG (ETS transcription factor ERG)
- FKBP1A (FKBP prolyl isomerase 1A)
- GOLGB1 (golgin B1)
- GUF1 (GTP binding elongation factor GUF1)
- H4C4 (H4 clustered histone 4)
- HESX1 (HESX homeobox 1)
- IPO9 (importin 9)
- JPT2 (Jupiter microtubule associated homolog 2)
- KTN1 (kinectin 1)
- PIGH (phosphatidylinositol glycan anchor biosynthesis class H)
- PPP1CA (protein phosphatase 1 catalytic subunit alpha)
- STAMBP (STAM binding protein)
- TERF2IP (TERF2 interacting protein)
- TMEM267 (transmembrane protein 267)
